Organism: Homo sapiens
Source: Enrichr library HDSigDB Human 2021
Set type: gene signatures collected for Huntington's disease research
Resource: https://www.hdinhd.org/

Genes (404):
MR1, HS2ST1, NAB2, PCDHGB5, CORO7, SNW1, DYSF, RBMY1J, MRPS18A, ABHD18, ESYT1, ATOH8, PCDHGC4, MPZL1, RNASEH2C, STIM1, MEIS1, AUTS2, RGL2, XYLT1, FKBP5, FAS, HLA-DQB2, NRG2, RASAL1,
BCOR, GALNT18, HTR2A, ST3GAL6, DNAI1, PCDHGA2, USP53, CNIH1, ARVCF, RARG, KDM5D, PRDM7, KCNK15, INTU, ZRSR2, NUDT15, MAB21L4, ZNF414, ODC1, PGRMC2, SLC2A3, ZEB1, MYOM2, PHTF1, HUWE1,
AKAP5, HSFY2, AMELY, LHFPL2, PSMB8, SLC2A14, HLA-DQA1, PLOD1, S100A6, EIF1AY, ANXA11, RORA, RBMY1E, IRS1, EXD1, CNKSR3, SPTBN4, SSBP3, KCNQ4, SLC18B1, ORAI2, JPH3, ASTN2, ZBTB49, RBMY1C,
EHBP1L1, RPS4X, GEMIN8, PDE7B, FLACC1, LYAR, ANKRD34A, PPP1R9B, BRMS1, ABCF1, DDX3Y, ARHGAP11A, HEPH, JAM2, TBL1X, RBMY1A1, PCDH11X, LHFPL6, DNMT3A, GNAQ, MTHFD1L, NCK2, LDB3, AFAP1, CPA2,
PCDHGC3, HTRA1, GPC6, ERBB2, LAMC1, SPMIP8, PTK2B, UBXN7, COL16A1, ALG1, CREB3L2, HSPB7, SBF2, CRADD, TMEM109, CRTAC1, C8orf44-SGK3, SORD, ANTXR2, FXYD6P3, CCT7, OPRL1, TAF1, MGAT2, WDR17,
PLEKHO1, CACNA1G, AHNAK, PCDHGA4, NMT1, ADAM19, MAPRE2, NRXN3, MSH2, TDG, RARA, MAZ, DIO2, BACH2, TUBB3, LEPR, EFHC2, GABRA2, MICU2, MIDEAS, SGK3, ME3, MSI2, KLF6, SLC25A22,
RERE, EIF4H, NSUN5, PCDHGA5, RGS19, SDCCAG8, SKI, FEZF2, KANK1, CCDC42, PARP2, SATL1, FER, PCDHGA8, EEF1G, MMACHC, CNTNAP2, TTYH3, MS4A4E, STK11, RAPGEFL1, SLC27A1, DST, LEPROT, ARHGEF12,
SLC6A12, AXIN2, ARHGEF28, KIF20B, TBL1Y, DMRTA2, CLK4, MTARC2, PRADC1, RBMY1D, TMEM41A, UROD, PCDHGB4, LGALS1, SPOCK2, ENC1, MEX3A, TNRC18, HECTD3, ERO1A, STYXL2, KIRREL3, VPS26C, MCC, YBX2,
TRIO, MORN1, PRR7, MAPT, VASN, UTY, ACTA2, DKKL1, CCDC163, RAB1B, DRD4, PCDHGB7, RPL36A, CMBL, TWF2, MFSD8, YPEL4, TBC1D10B, HSFY1, TMEM87B, PRKY, RFX4, SCN4B, GGA2, DAZ3,
SSTR1, MAP3K8, SORBS3, MEF2C, PRKX, DAB2IP, PDE6B, AKNA, COX7A1, LYSMD2, SSBP4, TNFRSF1A, IQSEC2, HLA-DQB1, SMURF2, TRAP1, RBMY1F, TAF1L, PCDH11Y, ALG1L2, LOX, CSNK1D, GAR1, NLGN4X, ISG20L2,
DAZ1, RPL36AL, SHF, VSTM2B, PRMT8, GULP1, STAT6, NEK6, FAM219A, RHOBTB3, TIPARP, PCDHGB2, PCDHGA1, PCDHGA7, BRF1, RAD51, SETD1B, RBFOX2, PSMA6, TOMM20, TTBK1, BTBD6, SPIDR, NTNG2, RAVER2,
FGF2, RBMY1B, CDH24, SLC1A4, ZIC1, HRAS, CHP1, B4GALT1, PWWP2B, SYCP3, CELF1, B3GLCT, TSGA13, CACUL1, GNG7, TOLLIP, CRIP2, ADCY9, SMU1, DENND1B, PRR5, MS4A4A, IGF1R, MAP3K20, ENTPD3,
XK, ATAD2, NBEAL2, SOD1, DAZ4, NSUN5P2, BCL3, FRMD4A, GAS7, MCM7, CHN2, EIF3A, LHX4, DLX5, FOXN3, NFKB2, BCAN, TMSB4X, SLC25A38, B2M, LHX9, TTLL10, TEAD2, ARHGEF7, SLC8A2,
EIF1AX, PHF1, RRS1, RAB1C, HDAC7, MAML1, COPG2, PCDHGA3, FBXO21, PLEKHH3, HLA-DQA2, RIN1, PCDHGB8P, SPTBN1, LOXL2, MUS81, PCDHGB1, PCDHGA9, DAZ2, CACNB2, PCDHGA11, FOSL2, ZIC4, RGMB, KLHL3,
VPS53, RILP, ARHGAP22, PACS1, TMTC4, FBXO34, BAHCC1, DAZL, WSB2, FARP1, NHS, AMELX, PCDHGA12, ZIC3, HAPLN2, IER5, PAK1, BHLHE40, MAP2K3, AMPD2, RINL, TGFB3, TSBP1, ZRSR2P1, PRDM9,
NPHP4, PLIN1, PFKL, NINJ2, PCDHGB6, NXN, ADGRB1, RANBP2, PITPNM1, USP9Y, AKAP1, ASIC3, FXYD6, PCDHGA10, MND1, CTPS2, TRAF5, NLGN4Y, PCDHGA6, AP4M1, KCNJ11, BSN, PPP2R2B, PCDHGC5, LHX2,
PLEKHA2, MREG, RAMP1, SELENOO

Gene set: Locuses With Decreased DNA Methylation In Frontal Lobe Region Of AD Vs Control GSE72778
Study: GSE72778
